Set: IGSF3
Species: Homo sapiens
Database: Harmonizome dataset CM4AI KOLF21J CRISPRi Gene Perturbation Atlas
Description: immunoglobulin superfamily, member 3.  (NCBI Entrez Gene Database, 3321)
Set type: gene perturbation
Association: gene-gene perturbation associations by differential expression of gene A following perturbation of gene B
Measurement: gene expression by RNA-seq

Increased expression (218):
C17orf113, CFAP99, CD27, ZEB2, CSTL1, TNR, PCP2, LPA, PTPRC, OR51M1, PAX6, IL37, CELF3, GRIN1, SULT6B1, SLC39A12, EPCIP, MPL, ZNF831, OR2AG1, LRRC46, NPM1, CHRFAM7A, TUBA3E, GATA4,
BTLA, ZNF467, GLUD2, CD160, BTC, GNLY, SERPINA10, NPPB, ZNF492, FAM167A, GPR151, OSR2, RLN3, ADAT3, ACTR2, TBATA, KL, BFSP2, IL2RG, GJB1, TAS2R13, CRX, USP50, SKOR1, CCL5,
GJB4, FOXR1, DSG3, MYOM3, RFPL3, THRSP, TPSD1, BMP5, SPATA31F3, HBG2, MYH8, SRGN, SLC2A2, UTF1, HIP1R, MYPN, SELL, ARL14EPL, SLURP2, TMEM271, CIMAP1A, ZC3H11C, NOTCH2NLB, PRRT1B, SMIM43,
CIBAR2, CCDC192, SPDYE9, DMAC1, LRRN4CL, MKLN1, GDF6, FAM153A, TUBE1, FABP9, PDILT, SBK2, SIX6, HRH1, OSBPL1A, NYAP2, ERAS, ELAVL4, PGA4, GJD2, NHLRC1, OVOL3, DNASE2B, MEOX1, HPR,
DAO, NXPE4, ST14, GALNTL5, FNDC1, AKR1B15, CLIC3, EDN2, ZNF541, TSLP, S100Z, LCN1, MAGEA2B, NACA2, TBC1D28, SLC6A17, CALML3, ELANE, TSPAN32, CYBB, CABP7, LRCOL1, KAZALD1, PKDREJ, DAW1,
PLCD4, DCT, GNA15, RBBP8NL, KCTD16, PCDHAC2, CNR2, IGLL1, PENK, TAF7L, ANP32D, DHH, RGCC, ZFR2, AICDA, SIGLEC15, RETN, ALOX5AP, CPLX3, DNAH2, CSNK2A3, FAM81B, IL10RA, SLC38A11, MFN1,
RNASE9, C4BPA, CLEC14A, ZPLD1, CACNG3, FOXP3, GRAP2, CRYAA, LOC105378220, NUTM2D, AQP10, NMUR1, HMX1, FAM9B, HNRNPH2, TRPM8, CD8B, PODN, MED13, HSPBP1, GNG3, DIPK2A, ZNF804B, CENPV, CFD,
ITGB3BP, TXLNB, RUFY4, NDST4, GBX2, SCRIB, EFCAB8, FBXL19, DEPDC1, CYP26B1, SMKR1, RGPD3, PKDCC, SYNPO2L, ZDHHC16, RPL7A, LPAR1, IP6K2, PDLIM2, NUP107, CENPA, PFDN6, RARG, DLGAP5, NFIL3,
TIAL1, GIPC1, RIMKLA, ZNF320, HYAL1, NLN, TRNP1, SRRM5, LAMC1, CARS2, LPAR4, CAB39L, FLNB, MRPL35, TRIM52, B3GALT4, SFRP5, PNMA6A

Decreased expression (98):
- WBP2NL (WBP2 N-terminal like)
- ARMC12 (armadillo repeat containing 12)
- ZNF177 (zinc finger protein 177)
- NPIPB15 (nuclear pore complex interacting protein family member B15)
- KLRB1 (killer cell lectin like receptor B1)
- TTC38 (tetratricopeptide repeat domain 38)
- TMBIM4 (transmembrane BAX inhibitor motif containing 4)
- CPZ (carboxypeptidase Z)
- COQ10B (coenzyme Q10B)
- KAZN (kazrin, periplakin interacting protein)
- CSRNP3 (cysteine and serine rich nuclear protein 3)
- XKRX (XK related X-linked)
- RNF181 (ring finger protein 181)
- CCP110 (centriolar coiled-coil protein 110)
- TMEM196 (transmembrane protein 196)
- CRYBA4 (crystallin beta A4)
- IGSF3 (immunoglobulin superfamily member 3)
- IL2RB (interleukin 2 receptor subunit beta)
- TRIM17 (tripartite motif containing 17)
- RIMBP2 (RIMS binding protein 2)
- OXER1 (oxoeicosanoid receptor 1)
- ACSL5 (acyl-CoA synthetase long chain family member 5)
- CACNG8 (calcium voltage-gated channel auxiliary subunit gamma 8)
- MFAP4 (microfibril associated protein 4)
- TMC2 (transmembrane channel like 2)
- CA9 (carbonic anhydrase 9)
- GCKR (glucokinase regulator)
- SACK1A (scaffolding CK1 anchoring protein A)
- SPMIP10 (sperm microtubule inner protein 10)
- VIT (vitrin)
- TMEM229A (transmembrane protein 229A)
- OR2A1 (olfactory receptor family 2 subfamily A member 1)
- OR2A25 (olfactory receptor family 2 subfamily A member 25)
- PLEKHG7 (pleckstrin homology and RhoGEF domain containing G7)
- LRRC72 (leucine rich repeat containing 72)
- COL20A1 (collagen type XX alpha 1 chain)
- SPOCK2 (SPARC (osteonectin), cwcv and kazal like domains proteoglycan 2)
- SLC5A9 (solute carrier family 5 member 9)
- C1QL3 (complement C1q like 3)
- ENPP6 (ectonucleotide pyrophosphatase/phosphodiesterase 6)
- DDX4 (DEAD-box helicase 4)
- APOL1 (apolipoprotein L1)
- CPO (carboxypeptidase O)
- WFDC10B (WAP four-disulfide core domain 10B)
- LMOD3 (leiomodin 3)
- RFC1 (replication factor C subunit 1)
- DMRT1 (doublesex and mab-3 related transcription factor 1)
- CCDC152 (coiled-coil domain containing 152)
- TRPM1 (transient receptor potential cation channel subfamily M member 1)
- OPTC (opticin)
- TM4SF19 (transmembrane 4 L six family member 19)
- CYP4Z1 (cytochrome P450 family 4 subfamily Z member 1)
- ENTPD3 (ectonucleoside triphosphate diphosphohydrolase 3)
- DHX32 (DEAH-box helicase 32 (putative))
- GABRG2 (gamma-aminobutyric acid type A receptor subunit gamma2)
- GPC6 (glypican 6)
- TPP2 (tripeptidyl peptidase 2)
- GPATCH4 (G-patch domain containing 4 (gene/pseudogene))
- MTRF1L (mitochondrial translation release factor 1 like)
- TRPC3 (transient receptor potential cation channel subfamily C member 3)
- ARSA (arylsulfatase A)
- IPO4 (importin 4)
- CCDC12 (coiled-coil domain containing 12)
- FLVCR2 (FLVCR choline and putative heme transporter 2)
- USP21 (ubiquitin specific peptidase 21)
- PMS1 (PMS1 homolog 1, mismatch repair system component)
- SMIM15 (small integral membrane protein 15)
- MSL2 (MSL complex subunit 2)
- GOLGA1 (golgin A1)
- BAP1 (BRCA1 associated deubiquitinase 1)
- PLA2G4A (phospholipase A2 group IVA)
- SRSF1 (serine and arginine rich splicing factor 1)
- TGFBR3 (transforming growth factor beta receptor 3)
- UVRAG (UV radiation resistance associated)
- RASSF9 (Ras association domain family member 9)
- BRD2 (bromodomain containing 2)
- RBPMS (RNA binding protein, mRNA processing factor)
- FGF19 (fibroblast growth factor 19)
- EBF3 (EBF transcription factor 3)
- POLK (DNA polymerase kappa)
- TLL1 (tolloid like 1)
- HDAC8 (histone deacetylase 8)
- MCF2 (MCF.2 cell line derived transforming sequence)
- MAFF (MAF bZIP transcription factor F)
- LRRC26 (leucine rich repeat containing 26)
- PDE5A (phosphodiesterase 5A)
- PPP1R8 (protein phosphatase 1 regulatory subunit 8)
- CHODL (chondrolectin)
- DSCAML1 (DS cell adhesion molecule like 1)
- IQCH (IQ motif containing H)
- PARP6 (poly(ADP-ribose) polymerase family member 6)
- SPMIP8 (sperm microtubule inner protein 8)
- DCAKD (dephospho-CoA kinase domain containing)
- EHBP1 (EH domain binding protein 1)
- C6orf120 (chromosome 6 open reading frame 120)
- MYBL1 (MYB proto-oncogene like 1)
- POFUT2 (protein O-fucosyltransferase 2)
- MTMR2 (myotubularin related protein 2)
